Defining Collar Nrf1 Nrf3 GSE159230 1
Homo sapiens, Enrichr library RNAseq Automatic GEO Signatures Human

Study: GSE159230
Set type: genes differentially expressed between conditions of a GEO RNA-seq study

Up-regulated or higher (250):
LYAR, ATF5, CLCC1, TMED9, POGLUT3, EMP2, ZNF414, CLPTM1L, FXYD5, CERS2, ALKBH5, NDUFC2-KCTD14, NGFR, PDE1C, NANS, GFPT1, SPDYE6, SURF4, SERPINH1, SLC25A44, LMLN, PODXL2, CA8, CMAS, NUDC,
RP11-134F2.8, SPARC, FAM3C2P, PFDN2, HSP90B1, MYDGF, PLEKHA4, SLC16A1, CLDN23, SLC35F2, TXNDC5, DNAJA1, SEC24D, CRACR2A, CLPTM1, TPST2, MS4A15, TMEM248, CDR2, ITPRIPL1, RABEP1, DMRTA2, RPL7AP11, ARF1, RCE1,
WARS1, ASMTL, SDC1, RNF6, NHERF1, SENP2, DNAJC2, MYC, BAG2, ENOX2, TMEM33, EIF3J, NSRP1, SLC52A2, PRNP, GSK3A, COA7, KRT18, SCN5A, ORAI2, MTHFD2, PDIA4, TMEM97, SIRT2, RTN3,
RPN2, CPLX1, RPAP3, CTSC, ANP32E, YES1, STX11, PLOD1, HS6ST2, MEGF11, RBM8A, MPZL1, MCUR1, DNAJB1, SLC25A48, ZC2HC1C, DNAJC21, MTDH, CHRNA5, TYW3, AC074141.1, SCPEP1, B4GALT5, SLC17A5, ADIPOR1,
JAM3, G6PC3, MIS18A, TUBB6, SLC2A1, FAM114A1, SPCS2, CCDC3, KDELR1, SLC39A6, TNFRSF10D, PDIA3, GP1BB, ZDHHC9, CSPG5, TM9SF2, TMBIM6, RNF19B, CHMP4B, HMGN5, ARL8A, SET, LENG1, MRFAP1, NOL7,
XBP1, CTSL, CALR, UAP1, SPART, RBPMS2, CYP51A1, NKAIN1, PRXL2A, EPHA8, CLTB, TMEM41A, LRPAP1, SRP54, INA, AHSA1, LAMP3, VOPP1, SEC61A1, ANO10, LRRC4B, TOMM40, DEGS1, CREBL2, MAGOH,
MYADM, QSOX1, SLC39A14, KCND3, TUBB2A, MSX1, PCYOX1, SDCBP, MAP2K1, MEX3D, LTBR, PLIN3, INO80B-WBP1, EIF3F, BCAT1, C9orf78, SLC22A16, SLC25A43, RILPL2, BNC1, SRPX, HLA-B, RGS16, SLC27A2, KDELR2,
TM9SF3, PIK3AP1, PDAP1, SV2A, NARS1, MAPK6, RCN1, RAET1G, CPNE2, ALDOA, LRRC59, STS, HSPA1L, BRI3BP, HSP90AA1, PTTG1IP, AIF1L, PWWP3B, FASTKD5, SSR1, SRSF9, HMOX1, UNKL, FXR1, SLC1A5,
RMC1, RP11-295K3.1, TMEM109, TAX1BP3, P2RY2, RSU1, SELENOS, BPNT2, MANF, ERO1A, FYTTD1, ABCB10, DNAJB6, HSPA2, TPM4, SEC62, METRNL, DNAJB11, TSPAN15, TGFB1, NRIP3, BRD7, BSG, NUS1, HSPA5,
SFRP1, GALNT14, ACOT2, ELMOD1, CHST1, SHISA5, C2CD4A, DDRGK1, FAIM, PSMD12, CTSV, AFTPH, MAGED4B, PLEKHB2, EMC10, GALNT4, SERPINI1, AGPAT2, POLR1F, CKAP4, PDIA6, GAL, TERF2IP, SYAP1, CCDC112

Down-regulated or lower (250):
ABCA7, AC093838.4, ACAP3, ACTR1B, ADGRV1, ANKRA2, AP3M2, ARHGAP33, ARHGAP4, ASNSP1, ATM, ATXN1, BAHCC1, BARD1, BMAL1, BMPER, BMS1P4, BRIP1, BTG1, C21orf58, C2CD4C, CACNA1D, CATSPER2, CCDC142, CCDC78,
CCNL1, CCT6A2P, CCT6A3P, CD99P1, CDAN1, CDH10, CDPF1, CELSR3, CEP295, CEP95, CES3, CHKB, CHTF18, CIMAP1B, CITED2, CLK1, CLUHP3, CPT1B, CREB5, CROCC, CSPG4P12, CTC-281F24.3, CTSS, CXXC4, CYSRT1,
DCAF16, DCLRE1C, DDB2, DDIT4, DDX12P, DENND6B, DEPDC4, DLG4, DNAJC22, DRC4, DTNA, DUXAP9, E2F2, E2F6P1, E2F8, EDRF1, EP400P1, EPHA4, FAM86B3P, FANCG, FBF1, FCSK, FLRT3, FO538757.1, FOXP2,
GDPD3, GH1, GLI1, GTF2IP20, GUCY1B2, H1-0, H2BC26, HDAC10, HEMK1, HOXA2, HOXB6, HOXC6, HOXD10, HOXD4, HOXD8, HRK, IER2, IGF2BP3, IQCC, ISL1, ITGA8, KBTBD3, KCNIP2, KCNMB1, KCNT2,
KIF15, KIF24, LAMB2, LAPTM5, LETMD1, LIF, LRIG3, LRP5L, LRRC45, LRRC74BNL, LYPD1, LYSMD4, MAGED4, MAMDC4, MAPK12, MARCHF1, MCOLN3, METTL22, MKRN3, MOAP1, MPHOSPH9, MROH6, MSH5, MTMR11, MTND4LP30,
MUTYH, NAALAD2, NBPF11, NBPF26, NBPF9, NFATC4, NFKBIZ, NKTR, NOXA1, NRBP2, OSBPL5, PAQR6, PARGP1, PARP6, PARP8, PDCD6IPP1, PDE4B, PIDD1, PIGQ, PKD1P6, PLEKHH3, PLEKHM1P1, PLXNB1, PMM1, PNKP,
POLL, POLM, POMZP3, PPCDC, PRDM1, PRSS30P, PTBP2, PTCD2, PURB, RAD52, RBM5, RBMS3, RCOR3, RHBDL1, RIN2, RP1-152L7.5, RP11-1023L17.1, RP11-111M22.2, RP11-213G2.3, RP11-22B23.1, RP11-252A24.2, RP11-488L18.4, RP11-5A19.5, RP11-726G1.1, RP11-886H22.1,
RPL9P29, RPS6KL1, RRN3P1, RXRB, SALL4, SAMD11, SCART1, SDHAP1, SDHAP2, SEMA3C, SEMA4C, SEPTIN7P2, SHC2, SKIDA1, SLC7A5P1, SLC9A3, SLC9A8, SMG1P5, SNHG32, SPDYE2, SPSB3, SRPK3, STAG3L5P, STAT2, STX1A,
SUGP2, SULT4A1, SUZ12P1, TAFAZZIN, TBCK, TENT5A, TMEM121, TMEM198B, TOB1, TRIM45, TRIM46, TRIM52, TRO, TSC22D1, TSHZ2, TSPYL4, TXNIP, VCPKMT, VILL, WASHC1, WDR27, WDR62, WDR90, XRCC2, YJU2B,
ZBTB25, ZEB2, ZFP62, ZFTRAF1, ZGLP1, ZKSCAN4, ZKSCAN8P1, ZNF10, ZNF202, ZNF211, ZNF256, ZNF274, ZNF416, ZNF467, ZNF527, ZNF530, ZNF550, ZNF587B, ZNF594, ZNF608, ZNF627, ZNF76, ZNF767P, ZNF79, ZSWIM8
